Organism: Homo sapiens
Source: Harmonizome dataset LINCS L1000 CMAP Signatures of Differentially Expressed Genes for Small Molecules
Set type: small molecule perturbation
Association: gene-small molecule associations by differential expression of gene following small molecule perturbation
Measurement: gene expression by L1000 assay

Increased expression (10):
- 1060P11.3
- ACTG2 (actin gamma 2, smooth muscle)
- CFD (complement factor D)
- FBLN1 (fibulin 1)
- G0S2 (G0/G1 switch 2)
- LTBP1 (latent transforming growth factor beta binding protein 1)
- MDK (midkine)
- NLRP2 (NLR family pyrin domain containing 2)
- PRKCB (protein kinase C beta)
- PSPH (phosphoserine phosphatase)

Decreased expression (6):
- TCF4 (transcription factor 4)
- CD24 (CD24 molecule)
- ALDH3A2 (aldehyde dehydrogenase 3 family member A2)
- CNPY3 (canopy FGF signaling regulator 3)
- CYP2B7P (cytochrome P450 family 2 subfamily B member 7, pseudogene)
- TMEM45A (transmembrane protein 45A)

Set: BRD-A60414806_-666_MCF7_6.0_h_10.0_um
